Proglumide
Homo sapiens, Enrichr library LINCS L1000 Chem Pert Consensus Sigs

Set type: genes differentially expressed after treatment with a drug or compound
Resource: https://maayanlab.cloud/sigcom-lincs/#/Download

Up-regulated or higher (247):
ACADVL, ACSL1, ADCY1, ADGRE2, AMPD3, ANKS1A, APLP2, AQP3, ARGLU1, ARHGEF7, ARNT2, ATP2A2, ATP2A3, ATXN7L3B, AUTS2, BAZ2A, BICRAL, BOP1, BRD1, CANT1, CBX5, CCL4, CCNF, CD320, CD40,
CD8A, CDH1, CDK5RAP3, CEACAM6, CELSR2, CENPE, CERK, CFD, CHD1L, CHD7, CHGB, CHN2, CHST15, CLC, COL4A5, COL4A6, COL6A2, CPA3, CPE, CSAD, CST1, CTBP2, CTPS1, CTSK, CTSZ,
CXCL1, CXCL14, DCLK1, DDAH1, DEGS1, DENND5A, DGCR8, DKK2, DLC1, DMXL2, DNAAF5, DNMBP, DPYSL2, DST, DUSP6, DYRK3, EIF1AY, EPCAM, ERBB2, ERBB3, ESYT1, FASN, FBLN2, FOXJ3, FRZB,
FTO, GABRE, GATAD2A, GCN1, GLG1, GMPS, GNA15, GNAS, GOLGA8A, GOLGA8H, GOT2, GPD1L, GREM1, GSDME, GSE1, GZMA, HDC, HHEX, HIP1R, HK2, HNRNPA1, HNRNPD, HNRNPM, HNRNPU, IDO1,
IGF1R, IGFBP4, INAVA, IRS2, ISL1, ITGB4, ITIH5, JADE2, JCHAIN, KCNJ2, KCNK3, KDM5D, KIF13B, KLRK1, KMT2A, KPNA6, KRT18, KRT19, KRT23, KRT8, LGALS3BP, LPCAT1, LRIG1, LRP8, LUC7L3,
LY6E, LYN, LYZ, MACF1, MAF, MAN2A1, MAP7, MARCKSL1, MBP, MCM3, MLEC, MLPH, MMP1, MMP2, MPRIP, MSRA, MTCL1, MXRA5, MXRA8, MYC, MYO1F, MYOF, NAV2, NEFH, NKX2-2,
NOLC1, NOP2, NOTCH2NLA, NUCLEOLIN, NUP85, OGT, OLFM4, OSBPL10, PAN2, PARP8, PBX1, PBX3, PCSK1, PDE1A, PDGFD, PDZD8, PFKP, PHKA2, PLAAT3, PLIN2, PNISR, PPL, PRKDC, PRRC2C, PRSS3,
PTP4A2, PTP4A3, PUF60, RASA1, RCAN2, RERE, RGL2, RGS5, RPS4Y1, RREB1, RTN3, S100P, SAMD4A, SCRIB, SCUBE2, SERPINA1, SHOX2, SIDT2, SIK3, SLC29A1, SLC37A4, SLC5A6, SLC7A5, SNRNP200, SNX1,
SORL1, SPINT2, SPRY2, SPRY4, SRRM1, SRRT, SRSF6, SSBP2, STC1, STC2, STEAP3, STK10, STK39, SUPT16H, SUPV3L1, SVIL, SYNM, TACSTD2, TARP, TBC1D16, TCN1, TES, TGFA, TGFB1, TIMP1,
TNFRSF21, TPBG, TPSAB1, TPSB2, TRIM44, TRIM8, TRRAP, TSC22D2, TSPAN4, TSPYL5, TXLNA, UBE4A, VCL, VEGFA, WLS, WWC3, ZC3H4, ZFC3H1, ZNF532, ZW10, ZXDC, ZZEF1

Down-regulated or lower (244):
CTTN, ETHE1, GMNN, MRPS33, GSTO1, CLNS1A, CEMIP, KRAS, MT1M, CRYM, ACYP2, MED21, CREM, HOPX, CD9, GTF2B, FAM107A, AMACR, ARPC5, RPL14, COMMD10, BIRC3, B2M, MIF, EAPP,
SAR1B, TDO2, FNTA, AK5, BCAT1, CCNC, EVI2A, RSL24D1, UCHL1, ODAM, MRPL39, ETNK1, NPR1, ARHGEF3, HSPB1, TPD52L1, DHRS2, MRPL18, SLC1A1, BPHL, CRIPT, TUBB2A, IFI30, ITGB3BP, TMEM126B,
CETN2, VAMP5, GPR137B, TSC22D3, ATP6V1F, TMEM50B, PCNA, PPP2R3C, MOB4, NR3C1, GAS1, CD164, NDFIP1, TNFSF10, CRIP2, TSPAN6, GTF2A2, LCN2, MT3, CAPZA2, MT1G, ENC1, KRCC1, TEFM, RHOB,
SNRPB, ETNPPL, SNCA, UXT, CLEC2B, CORO1C, ATG5, SULF1, MPC2, MAL, IFI44, TMEM14B, TXNDC9, ISG20, WIF1, TCEAL9, FGFR4, GADD45G, EMP1, RAB11FIP1, SRGN, HSPA14, LIMA1, NDUFB1, IPCEF1,
LIMS1, LYRM4, SGCB, GPX1, ADH1B, CGRRF1, ARL1, NRN1, HP, DEPP1, LMO4, DOK5, COMMD8, RECQL, STK38L, GYPC, MICAL2, CD48, TAGLN2, RBM3, ACP1, SELENOT, MKKS, CD52, SERP1,
LAMTOR3, GMPR, RMND1, GSTP1, NDP, APOC1, SPON1, NRGN, SGK1, TMEM70, CHMP5, SCNN1A, CDO1, ID3, DSTN, SNAPC1, SLPI, ZNF14, SERPINA3, EMX2, RGS10, SOSTDC1, BAMBI, FKBP1A, SPTSSA,
LSM1, ZNHIT3, BTG3, HSPA2, CCK, CCNB1IP1, CIAO3, RPP40, SNAI2, AQP4, SSR1, CLU, MNAT1, CKS2, SEPHS2, LOX, CRIP1, LY96, GPER1, POU4F1, SNAP25, TAGLN3, CSTB, CMPK1, IFT20,
MT1E, BAALC, EIF5, NUSAP1, TNIP1, ECI2, NSG1, NSA2, HEY1, MT1F, GOLT1B, ZNF430, BUD31, RASGRP1, TAF7, RMI1, RALYL, YIPF5, IL1R1, TRAM1, RWDD1, DBT, PCLAF, RPL36, LAMP3,
DNAJB9, CDK7, RAB9A, C1QTNF3, CNIH1, NMU, DAPK1, MED6, FADD, ATOX1, SLC44A4, LGALS3, GSTA4, RELN, PHYH, BCL2A1, GTPBP8, NDUFB5, UBL5, TPM4, SCP2, DUSP11, GABARAPL2, SDHAF3, MT1HL1,
IFNGR1, CTSS, FOXG1, ATF3, CCNG2, BET1, SPP1, CRK, MAT2B, DCPH1, KLHL24, TOX3, YPEL5, TMEM230, RAB33A, ZNF277, ASF1A, CDKN1A, AK1
